Organism: Homo sapiens
Source: Harmonizome dataset LINCS L1000 CMAP CRISPR Knockout Consensus Signatures
Set type: gene perturbation
Association: gene-gene associations by differential expression of gene A following perturbation of gene B
Measurement: gene expression by L1000 assay

Increased expression (250):
GAPDH PEG10 DNMT3A KRT14 NVL FN1 HTRA1 SERPINB2 STC2 SYNGR3 S100A7 TIMM22 CSTA TFPI2 PXDN CD9 COCH ASS1 CST6 CRABP2 CRCT1 TMEM45A DNAJA3 SPRR1B RFTN1
CALML5 KLK5 POLG2 GLOD4 DLK1 NEFH FGFR1 MS4A1 HSPA1A WT1 BCAT1 RRAS2 PRPF4 CTSD CRYBG1 KRT16 TYRP1 EFHD1 NSG1 DEGS1 KRT1 CA12 DDX21 GPX7 KRT5
ARID4A CYP4B1 S100A9 SCGB2A2 S100A8 IGSF3 COL6A3 SWAP70 NPIPB3 TTC39A FGG CYB5A NXN HOPX KRT17 HAL ADGRL2 MEF2C IDI1 RNF167 CAV1 TSPYL5 CXCL13 SLC6A14 AZU1
JADE3 RAB11FIP1 SCUBE2 LORICRIN SFTPB GREB1 GULP1 RHCG PEG3 FTH1 KRT6A NOP53 ELOVL4 GNG5 GM2A DHRS2 KDM6A SELE IER5 OPN3 AGO3 AMOTL2 PAPSS2 POLR2L HSPA8
DNAJB1 PPL KLK7 ICAM2 XIC VCAM1 MATN2 WASL NAV2 SGCE SPRR2B GALNT14 RAB38 MYBPC1 GPRC5A SEPHS2 FAM110B GJA1 S100A14 CKM EFNA1 SLC2A6 CTSA SOAT1 EGFL6
DCLK1 VAMP8 KCNN2 BCAT2 CCN3 SHROOM2 CCDC88A ZNF185 CTNND1 POSTN KRT15 PKP1 FOSL2 ESF1 QPRT GUSBP3 GRN AKR7A2 RBM26 ZBED2 PBX3 DHCR24 AHNAK2 LITAF CTH
C1orf50 ARMCX6 SCGB2A1 ACTA1 LGALS3 OSBPL9 SIRT3 OXTR IVL MNT MICAL1 PMEL GTF2H2B SCEL EREG FABP5 COL4A1 CTSG ABCA3 INTS6 TIMP1 C14orf132 CTSV HAUS3 CD22
SOCS2 ANKRD11 UBAP2 SPINK5 WDR26 PTK2B CNIH4 PIEZO2 PARD3 RRAGC ASCC1 SIKE1 EIF5B GFOD3P KIF1A ARHGAP29 EMX2 DSG1 UGT2B17 LOC283683 ZNF750 ZBTB10 MLPH MMP13 ENAH
MYH9 APOD EIF3L SPATA20 CALML3 PLA1A CDSN TMCC1 MYO1B HOMER3 CCND2 CWH43 RPN2 CHRNA9 MAFG COL4A3 ZNF43 PKD1P1 ZIC1 GPR137B SEMA4C FLRT3 EP300 KLHL24 NPY
DEFB1 YBX3 COL4A5 ALDH3B1 COG7 ALOX15B RETREG2 CHRNA1 CDH3 IPO13 GDPD3 SHB LBH SPRR1A RHOD TUBB2B TCHH SVIL GPR143 RGS20 ENO3 BABAM2 MKNK2 ZBTB35 TP53TG1

Decreased expression (250):
ZDHHC6, CASP10, TCN1, TM9SF3, GRIA2, CFH, KRT19, ACSL5, UBE2S, IFIT1, IFI44L, SFRP1, REG1A, AKR1C3, ALDH1A1, IFI16, IFI44, RSAD2, C1R, MAP7, PLA2G2A, LXN, NTS, SORD, ZBTB18,
SERPINA1, PTPRN2, PLSCR1, RNF128, MDFIC, OAS2, ADH1B, CFI, DDX60, REG3A, SCD5, CCR2, ASPH, PTK2, RARRES1, ID1, EVI2A, MX1, GALNT12, RTP4, OAS3, FCGR2A, MS4A4A, LTF, C1S,
BTBD3, CFB, TMEM176B, MYRF, DUOX2, F3, CPVL, SERPINE2, PAK1, ARHGAP5, CD163, PTTG1, GPX2, IFIT3, SDC2, CXCL10, GSTO1, CD48, DCN, APOL1, TMEM176A, HMGCS2, GATM, ADD3, CD2,
TXNIP, USP18, ANKRD6, MS4A6A, FGL2, TLR1, HERC6, EPCAM, PDGFRA, C3, TFF1, XAF1, CHPT1, MX2, MAP3K5, HCP5, ANKS1B, ALOX5, RCAN1, AZGP1, PBK, CCNB1, PLXNC1, HS3ST1, DCK,
ITGA6, SHTN1, SORBS2, FYB1, UAP1, CSRP3, TSPAN8, CCR5, ADAM28, FCER1A, P2RY14, FOXF1, OAS1, SH3BP4, CA9, GOLGA8A, ASNS, CD300A, OLFM4, PID1, CHN2, LPAR6, MOCOS, TMPRSS4, ECI2,
CLEC4A, PRDX2, SPON1, ATP10B, CXCL11, SPINK1, C3AR1, DEFA6, CASP1, OPHN1, GPM6A, ANOS1, CDC20, JCHAIN, GALC, DACT1, SERPINA3, PSMB9, SERPINA5, GLUL, HNMT, ANXA10, ADAMDEC1, TSPAN13, AXL,
FCER1G, FCGR3B, DEFA5, H2AX, PTCH1, UGT8, IKBKE, FBLN5, PRIM1, KDM5D, TADA2A, CTNNB1, CP, LPXN, SERPING1, INHBA, ARHGEF12, EPB41L3, SLA, FZD6, CLEC7A, CYP2J2, SPATS2L, WNT5A, SPA17,
SLAMF7, LGR5, IGF1, RHOBTB3, IFI35, CLCN3, NFE2L3, NSMCE4A, GFPT2, PLN, CDC45, EHF, PLPP3, LGALS4, CPA3, KRT20, CTSK, ABHD10, ALDH3A1, E2F2, EPHB2, CCL11, CD209, GCK, ID4,
APOL6, SAMHD1, GALNT3, PTPRZ1, ERAP2, IGFBP6, MFAP5, IDO1, FGFR3, SPINK4, THYN1, CENPX, AKAP12, NAT1, NELL2, PLAT, MAN1C1, CCN2, TM4SF4, CXCL12, TMT1A, GIMAP4, PLS1, TGFBI, DAB2,
KIF20A, F13A1, ALDOB, TCF12, NQO2, MMP12, DMBT1, RNF130, CCR1, PSRC1, CEL, IFI6, SCARB2, TNFSF10, GPR171, CFHR2, LUM, GIMAP5, CALML4, DUT, CCNG1, UBA7, COL10A1, GYPC, GIMAP6

Gene set: STAT2
signal transducer and activator of transcription 2, 113kDa. The protein encoded by this gene is a member of the STAT protein family. In response to cytokines and growth factors, STAT family members are phosphorylated by the receptor associated kinases, and then form homo- or heterodimers that translocate to the cell nucleus where they act as transcription activators. In response to interferon (IFN), this protein forms a complex with STAT1 and IFN regulatory factor family protein p48 (ISGF3G), in which this protein acts as a transactivator, but lacks the ability to bind DNA directly. Transcription adaptor P300/CBP (EP300/CREBBP) has been shown to interact specifically with this protein, which is thought to be involved in the process of blocking IFN-alpha response by adenovirus. Multiple transcript variants encoding different isoforms have been found for this gene. [provided by RefSeq, Mar 2010] (NCBI Entrez Gene Database, 6773)
Link: https://ncbi.nlm.nih.gov/gene/6773
